Gene list: SB-225002
Species: Homo sapiens
Database: Enrichr library LINCS L1000 Chem Pert Consensus Sigs
Set type: genes differentially expressed after treatment with a drug or compound
Resource: https://maayanlab.cloud/sigcom-lincs/#/Download

Up-regulated or higher (250):
CCNB1, PRKCA, CENPE, RTN1, RGS2, PLAC8, PDLIM7, ALOX5AP, HACD1, HSPA8, HSD17B11, FCGR2A, VGLL4, CD9, PSRC1, GZMA, SATB2, DCHS1, CDKN3, PFDN4, JUP, MARK4, SYNJ2, TGFB1, RALA,
SORBS2, CCNB2, ADRB2, TBL1X, KPNA2, PTPRE, MLXIP, SMURF2, CTSS, RHOF, PARP12, TPST2, TGM2, PPP1R14B, NAV2, FHL2, CDC20, MS4A4A, ACOT9, CSGALNACT1, KIF14, C2CD2, SEC14L1, ALCAM, XPO7,
PMM2, RNASE6, SOX9, LAMB3, PLEK2, ITGB4, DDX10, GAL, HBEGF, CD14, TPM4, ANPEP, SCD5, REXO2, BICD2, AMIGO2, THBS1, NEK7, PLAU, CAV2, PHLDA1, DUSP4, MYO5A, LAMC2, GZMB,
NELL2, FSCN1, AXL, CBR3, CD44, MT1HL1, GJA1, SPAG5, CST1, C5AR1, CCR1, ILK, VAMP8, ITGA6, DBN1, IDO1, MT1E, WSB2, ADAM19, GLIPR1, CEP55, MAPKAPK2, GOLIM4, DLC1, ANXA3,
IL4R, ZYX, CSRP1, MNDA, BUB1, DLGAP4, MICAL2, ARHGDIA, SPOCK1, TARP, DLK1, LOXL2, TPM2, CD74, GNA11, WIF1, DKK1, CALML5, CNN2, TBC1D2, CD86, BIRC5, DUSP3, PLK2, MGLL,
AURKA, SMYD2, GSTO1, PIEZO1, PDLIM4, MGAT4B, NEK2, NMU, TPM1, MT1H, ST6GAL1, INPP4B, CLDN3, TFPI2, CLIC1, KCNK1, KIF20A, ITGA5, ACTG2, PRR16, CCR2, MEX3D, SMTN, TGFB1I1, PON2,
CCNA2, CAPN2, KIF5B, GPR171, PODXL, IL7R, RGS10, PLAUR, FKBP1A, ARHGDIB, OSBPL3, MSN, CRK, MAP3K4, ABCG1, PDE4A, POSTN, DEPDC1, PLA2G7, CANT1, JCHAIN, PAK4, HEPH, NNMT, DKK3,
ACTN4, PSD3, IFRD2, CDC42BPB, PHC2, PRKAR2A, DVL1, TNFRSF1B, CD53, FCER1G, MAP4K4, MMP9, GAS2L1, CYBB, PDE4D, LIMCH1, SDC2, SLC39A8, CREB3L1, MTA1, PRR7, SLC7A11, TNFRSF12A, S100A2, UBE2S,
DLGAP5, FOSL1, CXCL8, DENND5A, STX1A, NT5E, RGS1, CTSB, PRF1, SLAMF7, ACTN1, S100A12, PLK1, PFKP, TMEM158, MT2A, EPCAM, SLC26A2, SPRY2, ASAP2, LMNB2, MMP12, ITGA3, EFHD2, SERPINA1,
CHST1, LAPTM5, CENPF, MYH9, COTL1, SH2B3, TBC1D1, AGAP1, ASPM, FXYD5, RAI14, EVI2A, JMJD6, AKT1, RNF19B, DIRAS3, CTSZ, TIMM13, USP13, RHOC, NACC2, HMGA1, CLEC7A, MET, RIN2

Down-regulated or lower (247):
ABCB6, ABCC2, ABHD4, ABLIM1, ACAT2, ADD3, ADO, AGR2, AHCY, AKR1B1, AKR1B10, AKR1C1, AKR1C2, AKR1C3, AKR7A2, ALDH1A1, ALDH3A1, ALDH9A1, ALDOC, ANKRD49, ANXA9, AR, ASAH1, ASTE1, ATF3,
ATP1B1, BBS4, BEX3, BEX4, BHLHE40, BNIP3, BTG2, C1S, C3, CADM1, CCNE2, CD99, CDC45, CDC6, CDK1, CEP76, CES1, CFB, CGRRF1, CHAC1, CHEK2, CLU, CNOT4, COXFA4L2, CPD,
CPE, CRIP1, CRNN, CTSK, CXCL14, CXCL5, CYB5A, CYP1B1, DAD1, DBI, DDB2, DDIT3, DDIT4, DEPP1, DHCR24, DHCR7, DHRS2, DKK2, DNAJB1, DNAJB9, DNAJC12, DNTT, DPT, DTL, E2F8,
EAPP, ECM2, EED, EGFL6, EGR1, EGR2, ELF1, ELOVL4, ERG28, EZH2, FABP7, FBXL12, FBXO3, FDFT1, FEN1, FLRT3, FOXJ3, FRY, GADD45B, GALNT14, GATM, GINS1, GLUL, GNPDA1, GOLGA7,
GPC3, GSPT2, GSTA1, GSTA4, GSTM3, HADH, HELLS, HILPDA, HMGCR, HMGCS1, HNRNPA1, HOXA5, HSD17B7, HSPA6, IDH1, IDI1, IGFBP2, IGFBP5, ING3, INSIG1, IRF9, ITM2A, JAM2, JMJD1C, KCNJ16,
KDM6A, KLK5, KRT13, LACTB2, LPIN1, LRIG1, LRRC17, MAGED1, MAOA, MAOB, MCM2, MCM3, MCM5, MCM6, ME1, MEOX2, METTL18, MFAP4, MGP, MIS12, MOAP1, MSMO1, MTHFD2, MXI1, MXRA5,
MYH10, NFKBIA, NISCH, NOVA1, NR0B1, NRCAM, NSDHL, NUSAP1, OGN, ORC6, OSER1, PCK2, PCSK5, PDCD4, PDGFRL, PDIA6, PGD, PGK1, PHKA2, PIK3R1, PIK3R3, PLCXD1, PLEKHF2, PLP1, PLTP,
PPIC, PPM1D, PPP1R3C, PREPL, PSMG2, PTCH1, RAD51AP1, RAD9A, RADX, REG1A, RLN2, RNF128, RNMT, RRM2, RYBP, S100A8, SC5D, SCD, SCGB1D2, SCGB2A1, SCGB2A2, SCPEP1, SELENOP, SERPINB2, SESN1,
SFRP4, SH3YL1, SHMT1, SHOX2, SLAMF1, SLBP, SLC1A4, SLC25A1, SMPDL3A, SPARCL1, SPINK1, SQLE, SSBP2, STAT1, SUPT16H, SYBU, SYT1, TAF1D, TCEAL1, TCEAL9, THBS2, TIPARP, TMEM97, TOMM70, TOP2A,
TOPBP1, TOR1AIP1, TRIB3, TSC22D3, TUFT1, TXNDC9, TXNIP, UBE2A, UBE2C, UBQLN2, UBR7, UCP2, UNC119B, UNG, USP1, VPS72, WASF1, WEE1, WFDC2, ZNF14, ZNF410, ZNF432
